Organism: Homo sapiens
Source: Enrichr library LINCS L1000 Chem Pert
Set type: genes differentially expressed after treatment with a drug or compound
Resource: https://clue.io/

Up-regulated or higher (85):
FOXC2, EMC7, ATXN10, CLN8, CLDN7, DR1, MPIG6B, AMDHD2, ZNF821, SLC30A10, PRCP, PTK2B, KCTD5, CACNG4, PHKB, ABCF2, ABHD5, DEGS1, CDKN1B, PAGR1, SQLE, HOMER2, AMACR, RNASEH2A, FBXO9,
CETN2, ADAMTS7, LMO4, CYB561, SORBS3, APOE, ARID5B, MPC2, DECR1, CLEC16A, PLXDC1, ACSBG1, BCL2, RAD50, CST8, ADH5, ZNF83, CCL25, KIF5C, HDAC6, CEP85, CCKBR, ARPC2, CDK13, TMCO1,
IKBKB, CENPS, DHRS12, C1orf35, AKAP13, RIMS2, EPOR, KIF2C, SH3BP5, SOX4, DHRS7, UBQLN2, ATP1A1, C1QA, PYGO1, IL17RC, IRS4, AGO2, C5, ATXN2L, CCR9, CCDC59, CACNG5, ADRA2B, C11orf71,
ARID1A, APOC1, PLSCR2, GPR107, HNRNPUL2, DERA, BHLHE40, HNF4G, DGAT1, FBXL12

Down-regulated or lower (69):
- ACAA1 (acetyl-CoA acyltransferase 1)
- ADARB1 (adenosine deaminase RNA specific B1)
- ADCK2 (aarF domain containing kinase 2)
- ADGRE5 (adhesion G protein-coupled receptor E5)
- ALDH1A3 (aldehyde dehydrogenase 1 family member A3)
- ALDH1B1 (aldehyde dehydrogenase 1 family member B1)
- ANGEL2 (angel homolog 2)
- ANK1 (ankyrin 1)
- AOX1 (aldehyde oxidase 1)
- ARHGAP26 (Rho GTPase activating protein 26)
- ASGR1 (asialoglycoprotein receptor 1)
- AVEN (apoptosis and caspase activation inhibitor)
- BCLAF1 (BCL2 associated transcription factor 1)
- BDH2 (3-hydroxybutyrate dehydrogenase 2)
- BRDT (bromodomain testis associated)
- C1orf56 (chromosome 1 open reading frame 56)
- C2orf68 (chromosome 2 open reading frame 68)
- CCL5 (C-C motif chemokine ligand 5)
- CD163 (CD163 molecule)
- CD247 (CD247 molecule)
- CNOT4 (CCR4-NOT transcription complex subunit 4)
- CNOT6 (CCR4-NOT transcription complex subunit 6)
- COX7C (cytochrome c oxidase subunit 7C)
- CRIPT (CXXC repeat containing interactor of PDZ3 domain)
- CUL4B (cullin 4B)
- DDX49 (DEAD-box helicase 49)
- DKFZP547G183
- DNPH1 (2'-deoxynucleoside 5'-phosphate N-hydrolase 1)
- DPY19L2P2 (DPY19L2 pseudogene 2)
- DTX2 (deltex E3 ubiquitin ligase 2)
- EAF2 (ELL associated factor 2)
- ELAVL1 (ELAV like RNA binding protein 1)
- ERLIN1 (ER lipid raft associated 1)
- FAM120A (family with sequence similarity 120 member A)
- GAR1 (GAR1 ribonucleoprotein)
- GART (phosphoribosylglycinamide formyltransferase, phosphoribosylglycinamide synthetase, phosphoribosylaminoimidazole synthetase)
- GINS1 (GINS complex subunit 1)
- GRIN1 (glutamate ionotropic receptor NMDA type subunit 1)
- GYG2 (glycogenin 2)
- HK3 (hexokinase 3)
- HSP90AA1 (heat shock protein 90 alpha family class A member 1)
- IGFBP1 (insulin like growth factor binding protein 1)
- IGFBP2 (insulin like growth factor binding protein 2)
- IL12A (interleukin 12A)
- IL22RA1 (interleukin 22 receptor subunit alpha 1)
- INTS3 (integrator complex subunit 3)
- ITGA2B (integrin subunit alpha 2b)
- ITSN1 (intersectin 1)
- KDM6A (lysine demethylase 6A)
- KNOP1 (lysine rich nucleolar protein 1)
- MEAK7 (MTOR associated protein MEAK7)
- NCKAP1 (NCK associated protein 1)
- NPEPL1 (aminopeptidase like 1)
- NRXN2 (neurexin 2)
- PAICS (phosphoribosylaminoimidazole carboxylase and phosphoribosylaminoimidazolesuccinocarboxamide synthase)
- PKLR (pyruvate kinase L/R)
- PPID (peptidylprolyl isomerase D)
- PTPN13 (protein tyrosine phosphatase non-receptor type 13)
- RAB11B (RAB11B, member RAS oncogene family)
- REEP4 (receptor accessory protein 4)
- RPA1 (replication protein A1)
- RREB1 (ras responsive element binding protein 1)
- SKIC2 (SKI2 subunit of superkiller complex)
- TCF12 (transcription factor 12)
- TEF (TEF transcription factor, PAR bZIP family member)
- TSPAN4 (tetraspanin 4)
- TUBB6 (tubulin beta 6 class V)
- ZSCAN2 (zinc finger and SCAN domain containing 2)
- ZSCAN32 (zinc finger and SCAN domain containing 32)

Gene list: CPC006 RMGI 6H-BRD-K25737009-40.0
